BRD-K68174511_torin-2_HS578T_24_h_3.33_um
Homo sapiens, Harmonizome dataset LINCS L1000 CMAP Signatures of Differentially Expressed Genes for Small Molecules

Set type: small molecule perturbation
Association: gene-small molecule associations by differential expression of gene following small molecule perturbation
Measurement: gene expression by L1000 assay

Increased expression (134):
1060P11.3, ADRB2, AGTPBP1, AMDHD2, AMFR, ANGPTL2, ANKRD36B, ARG1, AZGP1, BCL11A, BPI, CAPRIN2, CARMIL1, CBLB, CCL18, CCN2, CDK7, CDKN1A, CHI3L1, CIRBP, CLDN10, CP, CPSF1, CSNK2A2, CYFIP2,
DEFA4, DMTF1, DNAJB2, DNAJC6, DPP4, ECHDC2, EIF1, ELANE, ENC1, FAM193B, FNBP1, FST, G0S2, GABBR1, GADD45B, GFUS, GOLGA8A, GOLGA8B, GPR37, H2BC8, HAL, HDAC6, HGS, HNRNPDL, HSD11B1,
HTRA2, IGF2BP3, IGFBP1, IKBKB, IL17RB, IL18, IRS1, ITPR3, KHDC4, KIF5C, KLHL21, LCN2, LETMD1, LGALS3, LOC399491, MAN1A1, MAP7, MAPK8IP3, ME3, MT1F, N4BP2L1, N4BP2L2, NEAT1, NINJ2, NKTR,
NOTCH2NLA, NR1D2, NSUN5P2, OPTN, OSBPL3, P2RX5, PARP6, PARP8, PAXBP1, PEG3, PIK3IP1, PILRB, PKD1P1, PLCG2, PLIN2, PLSCR3, PSD3, RAB40B, RALA, RALGDS, RASGRP1, RBM5, RIOK3, RNASET2, RRAGD,
RSRP1, SAT1, SCG5, SELENOP, SF1, SLAMF7, SLC14A1, SLC1A1, SLC75A1, SNCA, SNHG32, SOD2, SOX4, SRSF6, SRSF7, SST, ST6GAL1, STX1A, SULT1C2, SYNJ2, TAF1D, TBC1D15, TFPI, TGM2, TMSB15A,
TRA2A, TRAK2, TSPAN5, VAT1, VNN1, WASHC4, ZDHHC11, ZNF292, ZNF451

Decreased expression (97):
ACKR3, AKR1B10, ALDH1A1, ALDH3A1, APP, ATP1B1, BNIP3, BST2, CAPZB, CD93, COL5A1, CTSC, CTSZ, CXCL10, CYP4B1, DAG1, DDIT4, DESI2, DTL, EBP, EIF4EBP1, ELAVL1, ENO1, EPB41L3, EPHX1,
FABP4, FBN2, FEN1, FKBP14, GALE, GALNT2, GINS1, GPX2, H2AZ1, HEY1, HMGCS1, ICMT, ID1, ID3, IDH1, IGFBP4, IGHM, IGKC, KDELR2, KRT13, KRT7, LAPTM4B, LEF1, MLEC, MLLT11,
MSMO1, MX1, MYBL2, MYCBP, NDNF, NEDD9, NET1, NLGN4X, OLFM4, OPN3, P4HA1, P4HA2, PBX1, PCNA, PDGFD, PDIA3, PDIA4, PDIA6, PGAM1, PGD, PGK1, PHGDH, PIR, PITX1, PLAC8,
PLOD2, PSPH, RGS1, ROBO1, RRM2, SKP2, SMCO4, SPRR3, SPTSSA, SQLE, SRP9, TARS1, TMED2, TMEM47, TMEM97, TMX1, TNFSF10, TNNC1, TP53, TRIM16, TYMS, WARS1
